Organism: Homo sapiens
Source: Enrichr library LINCS L1000 Chem Pert
Set type: genes differentially expressed after treatment with a drug or compound
Resource: https://clue.io/

Up-regulated or higher (60):
ADCK2, ADH5, ADRA2B, AGBL5, AHCYL2, ALDH3A1, AMDHD2, AP1S1, AP1S2, AP3S2, APOE, AQP1, ARFIP2, ARL4C, ARRB2, ASAP3, ASPH, ATF7IP, ATP9A, C2, CA4, CALU, CASP1, CATSPERG, CEP85,
CGREF1, CIB2, CLPP, CTAGE11P, DCAF6, DENR, DHRS2, DLEC1, EPHX2, FAM53B, FMO2, GATA3, GRK6, H4C4, HDAC6, HSPH1, IKBKE, KIF18B, KIF5C, MELK, MIF, MPIG6B, NPFFR1, P2RY2, PHGDH,
POP4, PPIG, PSIP1, PTK2B, RETREG2, SLC5A6, SMARCA4, STK10, VWA7, ZNF586

Down-regulated or lower (13):
REEP4, KDELR2, MVB12B, HBB, IFNA14, LMX1B, ATP8A1, SULT1E1, UBR7, PPIA, NPEPL1, MMP2, PPFIBP2

Gene list: CPC013 PC3 24H-BRD-K28115298-10.0
